Organism: Homo sapiens
Source: Harmonizome dataset Tahoe Therapeutics Tahoe 100M Perturbation Atlas
Set type: drug perturbation
Association: gene-drug perturbation associations by differential expression of gene following drug perturbation
Measurement: gene expression by RNA-seq

Increased expression (100):
- RPL3 (ribosomal protein L3)
- LDHA (lactate dehydrogenase A)
- PDE4D (phosphodiesterase 4D)
- VCL (vinculin)
- PDGFC (platelet derived growth factor C)
- PKM (pyruvate kinase M1/2)
- PRELID2 (PRELI domain containing 2)
- HDAC9 (histone deacetylase 9)
- ARL4C (ARF like GTPase 4C)
- EEF2 (eukaryotic translation elongation factor 2)
- LOXL3 (lysyl oxidase like 3)
- PPP3CA (protein phosphatase 3 catalytic subunit alpha)
- PPP1R15A (protein phosphatase 1 regulatory subunit 15A)
- APLP2 (amyloid beta precursor like protein 2)
- PIWIL1 (piwi like RNA-mediated gene silencing 1)
- SOX6 (SRY-box transcription factor 6)
- TPM4 (tropomyosin 4)
- MKI67 (marker of proliferation Ki-67)
- TMSB4X (thymosin beta 4 X-linked)
- RPS4X (ribosomal protein S4 X-linked)
- DUSP4 (dual specificity phosphatase 4)
- HNRNPA1 (heterogeneous nuclear ribonucleoprotein A1)
- RAB27B (RAB27B, member RAS oncogene family)
- MACROD2 (mono-ADP ribosylhydrolase 2)
- HSP90AB1 (heat shock protein 90 alpha family class B member 1)
- AHNAK (AHNAK nucleoprotein)
- GSE1 (Gse1 coiled-coil protein)
- MYH9 (myosin heavy chain 9)
- PRPF38B (pre-mRNA processing factor 38B)
- GCNT1 (glucosaminyl (N-acetyl) transferase 1)
- UBC (ubiquitin C)
- MACF1 (microtubule actin crosslinking factor 1)
- ZNF608 (zinc finger protein 608)
- SET (SET nuclear proto-oncogene)
- CEP250 (centrosomal protein 250)
- ADAM10 (ADAM metallopeptidase domain 10)
- EIF1 (eukaryotic translation initiation factor 1)
- HDGF (heparin binding growth factor)
- RPL18A (ribosomal protein L18a)
- BMP2K (BMP2 inducible kinase)
- TPM3 (tropomyosin 3)
- MYO5C (myosin VC)
- NPAS2 (neuronal PAS domain protein 2)
- PLXNA1 (plexin A1)
- EEF1G (eukaryotic translation elongation factor 1 gamma)
- EGFR (epidermal growth factor receptor)
- TMEM65 (transmembrane protein 65)
- TOP2A (DNA topoisomerase II alpha)
- SQSTM1 (sequestosome 1)
- HSPA8 (heat shock protein family A (Hsp70) member 8)
- RHOA (ras homolog family member A)
- APP (amyloid beta precursor protein)
- SRRM2 (serine/arginine repetitive matrix 2)
- AGAP1 (ArfGAP with GTPase domain, ankyrin repeat and PH domain 1)
- ENO2 (enolase 2)
- PGK1 (phosphoglycerate kinase 1)
- NFE2L1 (NFE2 like bZIP transcription factor 1)
- N4BP2L2 (NEDD4 binding protein 2 like 2)
- ANKRD36 (ankyrin repeat domain 36)
- ANKRD36B (ankyrin repeat domain 36B)
- EHBP1L1 (EH domain binding protein 1 like 1)
- FAM91A1 (family with sequence similarity 91 member A1)
- HSPA9 (heat shock protein family A (Hsp70) member 9)
- SLC2A13 (solute carrier family 2 member 13)
- DDX17 (DEAD-box helicase 17)
- ENO1 (enolase 1)
- AP2B1 (adaptor related protein complex 2 subunit beta 1)
- SPATS2L (spermatogenesis associated serine rich 2 like)
- TSC22D1 (TSC22 domain family member 1)
- GLI2 (GLI family zinc finger 2)
- CPNE1 (copine 1)
- ADAR (adenosine deaminase RNA specific)
- TACC2 (transforming acidic coiled-coil containing protein 2)
- GIGYF2 (GRB10 interacting GYF protein 2)
- VEGFA (vascular endothelial growth factor A)
- MTR (5-methyltetrahydrofolate-homocysteine methyltransferase)
- ANKRD36C (ankyrin repeat domain 36C)
- PRKCE (protein kinase C epsilon)
- DDX41 (DEAD-box helicase 41)
- DARS1 (aspartyl-tRNA synthetase 1)
- MINDY2 (MINDY lysine 48 deubiquitinase 2)
- CKAP5 (cytoskeleton associated protein 5)
- PRG2 (proteoglycan 2, pro eosinophil major basic protein)
- PLEKHA4 (pleckstrin homology domain containing A4)
- GOLT1A (golgi transport 1A)
- TXNRD1 (thioredoxin reductase 1)
- PRSS23 (serine protease 23)
- SPTBN1 (spectrin beta, non-erythrocytic 1)
- AHCYL2 (adenosylhomocysteinase like 2)
- TPX2 (TPX2 microtubule nucleation factor)
- ZNF337 (zinc finger protein 337)
- DYNC1H1 (dynein cytoplasmic 1 heavy chain 1)
- SCARB2 (scavenger receptor class B member 2)
- IGF2R (insulin like growth factor 2 receptor)
- FOXP1 (forkhead box P1)
- PPP1R9A (protein phosphatase 1 regulatory subunit 9A)
- SPRY2 (sprouty RTK signaling antagonist 2)
- INSIG2 (insulin induced gene 2)
- SEPTIN9 (septin 9)
- SFTPA2 (surfactant protein A2)

Decreased expression (100):
- PTMA (prothymosin alpha)
- HSP90B1 (heat shock protein 90 beta family member 1)
- HSP90AA1 (heat shock protein 90 alpha family class A member 1)
- RPS6 (ribosomal protein S6)
- CPED1 (cadherin like and PC-esterase domain containing 1)
- SCD (stearoyl-CoA desaturase)
- RPL35A (ribosomal protein L35a)
- DLG1 (discs large MAGUK scaffold protein 1)
- EVI5 (ecotropic viral integration site 5)
- ZNF292 (zinc finger protein 292)
- TPT1 (tumor protein, translationally-controlled 1)
- ACTG1 (actin gamma 1)
- PDE4B (phosphodiesterase 4B)
- HSPA5 (heat shock protein family A (Hsp70) member 5)
- TNFRSF11B (TNF receptor superfamily member 11b)
- NAP1L1 (nucleosome assembly protein 1 like 1)
- RPLP1 (ribosomal protein lateral stalk subunit P1)
- SSBP2 (single stranded DNA binding protein 2)
- RPS19 (ribosomal protein S19)
- CALM2 (calmodulin 2)
- GOLGA4 (golgin A4)
- S100A6 (S100 calcium binding protein A6)
- RPL12 (ribosomal protein L12)
- IARS1 (isoleucyl-tRNA synthetase 1)
- B3GALT1 (beta-1,3-galactosyltransferase 1)
- PABPC1 (poly(A) binding protein cytoplasmic 1)
- KDM3A (lysine demethylase 3A)
- GAPDH (glyceraldehyde-3-phosphate dehydrogenase)
- RPLP0 (ribosomal protein lateral stalk subunit P0)
- QKI (QKI, KH domain containing RNA binding)
- RPL5 (ribosomal protein L5)
- PNISR (PNN interacting serine and arginine rich protein)
- RPS24 (ribosomal protein S24)
- MKLN1 (muskelin 1)
- NFAT5 (nuclear factor of activated T cells 5)
- RPL34 (ribosomal protein L34)
- RPS8 (ribosomal protein S8)
- RPL31 (ribosomal protein L31)
- HSPH1 (heat shock protein family H (Hsp110) member 1)
- PARD3 (par-3 family cell polarity regulator)
- FNDC3B (fibronectin type III domain containing 3B)
- RPS23 (ribosomal protein S23)
- EML4 (EMAP like 4)
- RAB7A (RAB7A, member RAS oncogene family)
- RPLP2 (ribosomal protein lateral stalk subunit P2)
- RPL37A (ribosomal protein L37a)
- S100A4 (S100 calcium binding protein A4)
- CACNB4 (calcium voltage-gated channel auxiliary subunit beta 4)
- RPS29 (ribosomal protein S29)
- RBMS3 (RNA binding motif single stranded interacting protein 3)
- RBM39 (RNA binding motif protein 39)
- CAMKMT (calmodulin-lysine N-methyltransferase)
- BRWD1 (bromodomain and WD repeat domain containing 1)
- KMT2E (lysine methyltransferase 2E (inactive))
- NF1 (neurofibromin 1)
- ARID2 (AT-rich interaction domain 2)
- PUM2 (pumilio RNA binding family member 2)
- ITGB1 (integrin subunit beta 1)
- RBPJ (recombination signal binding protein for immunoglobulin kappa J region)
- S100A9 (S100 calcium binding protein A9)
- PFN1 (profilin 1)
- NFIA (nuclear factor I A)
- RPS25 (ribosomal protein S25)
- ARID4B (AT-rich interaction domain 4B)
- PIAS1 (protein inhibitor of activated STAT 1)
- SETD5 (SET domain containing 5)
- ELOVL5 (ELOVL fatty acid elongase 5)
- HMGA1 (high mobility group AT-hook 1)
- TMSB10 (thymosin beta 10)
- RPL36 (ribosomal protein L36)
- RPL26 (ribosomal protein L26)
- CRIM1 (cysteine rich transmembrane BMP regulator 1)
- PRRC2C (proline rich coiled-coil 2C)
- SENP6 (SUMO specific peptidase 6)
- POTEF (POTE ankyrin domain family member F)
- NCOR1 (nuclear receptor corepressor 1)
- P4HB (prolyl 4-hydroxylase subunit beta)
- ANXA1 (annexin A1)
- WDR43 (WD repeat domain 43)
- HIBCH (3-hydroxyisobutyryl-CoA hydrolase)
- MSI2 (musashi RNA binding protein 2)
- THOC2 (THO complex subunit 2)
- HSPB1 (heat shock protein family B (small) member 1)
- ATP1B3 (ATPase Na+/K+ transporting subunit beta 3)
- VDAC1 (voltage dependent anion channel 1)
- RAB1A (RAB1A, member RAS oncogene family)
- PICALM (phosphatidylinositol binding clathrin assembly protein)
- MBNL1 (muscleblind like splicing regulator 1)
- HMGB1 (high mobility group box 1)
- ERO1A (endoplasmic reticulum oxidoreductase 1 alpha)
- RPL23 (ribosomal protein L23)
- LRPPRC (leucine rich pentatricopeptide repeat containing)
- S100A10 (S100 calcium binding protein A10)
- RPL32 (ribosomal protein L32)
- GPHN (gephyrin)
- RPL28 (ribosomal protein L28)
- CCNL1 (cyclin L1)
- WSB1 (WD repeat and SOCS box containing 1)
- ZMYM2 (zinc finger MYM-type containing 2)
- EPS8 (EGFR pathway substrate 8, signaling adaptor)

Gene list: Artesunate_SNU-1
Artesunate perturbation in SNU-1 cell line (Tahoe Therapeutics)
